CPC008 VCAP 24H-vu0365121-1-10.0
Homo sapiens, Enrichr library LINCS L1000 Chem Pert

Set type: genes differentially expressed after treatment with a drug or compound
Resource: https://clue.io/

Up-regulated or higher (34):
- GRN (granulin precursor)
- HROB (homologous recombination factor with OB-fold)
- GPR25 (G protein-coupled receptor 25)
- CLTB (clathrin light chain B)
- NALF2 (NALCN channel auxiliary factor 2)
- ATG12 (autophagy related 12)
- RPN1 (ribophorin I)
- LSM14A (LSM14A mRNA processing body assembly factor)
- FOXG1 (forkhead box G1)
- ASB1 (ankyrin repeat and SOCS box containing 1)
- CD84 (CD84 molecule)
- LYRM1 (LYR motif containing 1)
- TIMM17B (translocase of inner mitochondrial membrane 17B)
- PSME2 (proteasome activator subunit 2)
- NEU2 (neuraminidase 2)
- GFI1B (growth factor independent 1B transcriptional repressor)
- EPAS1 (endothelial PAS domain protein 1)
- POLD4 (DNA polymerase delta 4, accessory subunit)
- EGFR (epidermal growth factor receptor)
- GNAS (GNAS complex locus)
- FERMT2 (FERM domain containing kindlin 2)
- ATP5MJ (ATP synthase membrane subunit j)
- DNAH3 (dynein axonemal heavy chain 3)
- DEGS1 (delta 4-desaturase, sphingolipid 1)
- GPATCH3 (G-patch domain containing 3)
- KDR (kinase insert domain receptor)
- CHIC2 (cysteine rich hydrophobic domain 2)
- CTTN (cortactin)
- STAT5B (signal transducer and activator of transcription 5B)
- DAXX (death domain associated protein)
- APC2 (APC regulator of Wnt signaling pathway 2)
- TFDP1 (transcription factor Dp-1)
- OXCT1 (3-oxoacid CoA-transferase 1)
- BTN3A1 (butyrophilin subfamily 3 member A1)

Down-regulated or lower (4):
- ALDH3B1 (aldehyde dehydrogenase 3 family member B1)
- ARPC2 (actin related protein 2/3 complex subunit 2)
- CASQ1 (calsequestrin 1)
- SNX11 (sorting nexin 11)
